Organism: Homo sapiens
Source: Harmonizome dataset LINCS L1000 CMAP CRISPR Knockout Consensus Signatures
Set type: gene perturbation
Association: gene-gene associations by differential expression of gene A following perturbation of gene B
Measurement: gene expression by L1000 assay

Increased expression (249):
SELENOP, AKR1C2, AKR1C3, AKR1B10, TXNDC9, SPINK1, PHACTR2, SLC38A1, AKR1C1, TENT5A, S100P, ABHD3, IL13RA2, NCK1, PLA2G2A, OLFM4, ITGA6, HSPA1A, RGS5, CPD, MTUS1, CXCL13, GNAS, GOLM1, PCP4,
HSPB8, H2AC6, GATM, ALDH1A1, CHGB, MFAP4, IL1R2, TPD52L1, CXCL11, SLC30A1, STK26, NPTN, H2BC12, CLCA4, LRRFIP1, SLC26A2, MAN1A1, EIF5B, TSPAN7, FZD6, ANKRD10, MEOX2, CFB, CFD, PCOLCE2,
GNA11, H1-2, MFAP5, CCL20, LGALS4, COL15A1, KRT6A, KCTD9, XK, PDCD10, MPO, TCTA, EPB41L3, H2BC5, GFPT1, PLN, SEC62, MARCHF7, KLF5, SPTBN1, CEACAM7, CHPT1, F13A1, COX5B, RNF6,
HHEX, PMAIP1, KMT5B, ITIH5, SPRR1B, DUOX2, CCL19, LTF, SLC19A2, MIR22HG, PERP, RNFT1, PLBD1, ADAMDEC1, MAPK6, PTER, RASA4, CAB39, SHOC2, ANPEP, GGH, MAGEA3, GRK5, CLPX, GCNT3,
YAF2, KPNA4, HSPA4L, CA2, CSTA, TGIF1, CCL14, ARL14, ATP6V1C1, FYN, MAP3K2, FRS2, DLD, MAGEA4, CDA, TENM1, ZWILCH, CUX1, COX7B, ADAM10, GABRE, ZNF12, HACD3, SLC35D1, CEACAM6,
UNC50, ORM1, TMEM176B, IL6ST, MAN2A1, MYO5C, FABP4, CHD9, CCNG2, MTF2, RTN4, NIT1, TASOR2, TSPAN8, MS4A6A, ACKR1, PIAS1, RBM47, LYZ, ACSL3, LMAN1, CNOT7, HACD1, PCLAF, PCNA,
ALDH1A2, DPP8, KANK1, EXOC5, LRP12, EGLN1, MECOM, AQP1, IFNGR1, TM4SF1, FABP1, GCH1, MARCHF5, SMAD4, PPL, ENPP2, GPX3, PSCA, MAGEA12, ELP1, PPP2R5E, DENND1B, GABPB1, BCAP29, C1S,
TGM2, TMEM106B, SLC6A15, MRPL42, ANKRD12, CCL18, SERPING1, BAG2, PTBP3, THSD7A, SPRR3, SENP6, ANXA4, RPS6KA3, PLOD2, ARFGEF2, GULP1, TMEM135, ABCA8, TNS1, SGPP1, TCF4, RNF13, CSGALNACT1, CPVL,
ID2, CREB1, SORBS1, BAZ2B, DCHS1, ANXA3, SNAPC1, SC5D, HIPK3, SPRR2B, MS4A3, PPM1D, TLK2, B3GNT2, SCAMP1, NAT1, TMOD3, TMEM70, RETREG1, H2BC9, MBOAT2, GPI, GALNT12, TIPARP, FHL1,
MPP1, GLCE, PRNP, G6PD, ASNS, IDH3A, SNX13, PRSS3, DCK, SLC22A5, MED21, AUH, HPRT1, GAREM1, RHCG, REV1, IL32, CPE, MMP2, PCSK5, PCDH9, CFH, TUBA4A, RASL12

Decreased expression (250):
NVL, MLPH, THBS1, ALCAM, EIF5A, PDGFRA, HEY1, PAPSS2, ENO2, ARID4A, FASN, ANXA6, SCGB2A2, NRGN, NLRP2, AMIGO2, MDK, CRIP1, BAMBI, CAMK2N1, SCGB2A1, CHST15, ZW10, ASRGL1, P3H2,
FOLR1, DLK1, IFI6, BPHL, CDH11, DEGS1, HTRA1, KRT7, COG7, ANOS1, NXN, LAMP5, GLO1, IER2, RAI14, NCALD, AKR7A2, SCGB1D2, THY1, RGS4, CIRBP, COLEC12, ENO1, CYB561, PADI2,
MUC16, PTK7, PODXL, TMSB15A, RFNG, CHST1, EEF1A2, MYH10, COL10A1, MMP11, GPX4, CST1, PBX1, COPS7A, MEF2C, KMO, TFAP2C, FJX1, MEX3D, PNMA2, TRIB2, SMYD3, AUTS2, KLHDC3, SERPINB6,
IMPDH2, CX3CR1, ENC1, TEAD4, GJA1, SERPINB9, HNRNPL, PHLDA1, FST, WNT5A, GPM6A, LAPTM4B, UBE2G2, EDN1, SDC1, ADSL, BAX, LEFTY1, IGFBP2, SLC34A2, NEDD9, GPX1, APEX1, ICAM2, NTRK2,
MFAP2, VCAN, LMO3, TAPBP, SMARCD2, RAB25, SET, ABCF1, CD83, TOMM20, NNMT, LMNB1, EEF1D, FCN3, ERP29, SLC4A4, CRELD2, LDB2, AKR7A3, LIG1, HLA-DQA1, CNN3, MLF1, CUTA, OXA1L,
DKK3, DIPK1A, SLC25A6, LOXL2, FBN2, AP3M2, IKBKE, RPA2, PIMREG, U2AF1, P4HA1, CTNNB1, UNC13B, IER5, TNNT1, NQO2, CDC25A, NR2F1, XRCC6, PUF60, RPS9, BCL11A, RGS10, DNAJC7, NAV2,
YTHDF1, SPRY4, BEX3, DCT, SALL2, ARMCX2, NPDC1, SRSF6, ARHGDIA, SLC1A1, TMEM63A, TP53, HMGN2, NPR3, EYA2, PRKD1, CD4, SEMA5A, OXTR, SRM, AXL, FUS, MFAP3L, ECI2, KAT7,
CEMIP, ALDH4A1, SDF2L1, ID3, BHLHE41, LIN28A, ATXN10, PLK1, TAF15, PLAAT3, BBOX1, THBS2, NSG2, AP2M1, F2R, CXCL12, PAMR1, PMM1, PARP1, PENK, TFF3, SERHL2, MYBL1, NANOG, COLEC11,
FSCN1, COL11A1, BASP1, CIT, SLC47A1, EIF3L, GDPD5, IGFBP4, LPCAT1, LSM2, NETO2, TOR3A, SFTPD, PRODH, CRIP2, CDK14, PTN, JAG2, CDKN2A, PPDPF, NPIPB3, APLP1, CDSN, CCNB1IP1, SSRP1,
RIPK4, CYP26A1, NTS, EFEMP1, MB, NEBL, TPM2, GTF2H3, NOP53, FBL, ERBB4, TYRP1, EIF3D, PRKCQ, ANO1, SH2B2, PPBP, SARS1, EPHA4, SNU13, PIN1, SMARCB1, H1-10, DDX50, GRB7

Gene list: AK8
adenylate kinase 8.  (NCBI Entrez Gene Database, 158067)
Link: https://ncbi.nlm.nih.gov/gene/158067
